Elimusertib hydrochloride_NCI-H596
Homo sapiens, Harmonizome dataset Tahoe Therapeutics Tahoe 100M Perturbation Atlas

Elimusertib hydrochloride perturbation in NCI-H596 cell line (Tahoe Therapeutics)

Set type: drug perturbation
Association: gene-drug perturbation associations by differential expression of gene following drug perturbation
Measurement: gene expression by RNA-seq

Increased expression (50):
- AKAP12 (A-kinase anchoring protein 12)
- ZFAND3 (zinc finger AN1-type containing 3)
- NEDD4L (NEDD4 like E3 ubiquitin protein ligase)
- ALCAM (activated leukocyte cell adhesion molecule)
- BIRC6 (baculoviral IAP repeat containing 6)
- SBF2 (SET binding factor 2)
- EGFR (epidermal growth factor receptor)
- TSC22D2 (TSC22 domain family member 2)
- FN1 (fibronectin 1)
- SERPINE1 (serpin family E member 1)
- FNDC3B (fibronectin type III domain containing 3B)
- MMAB (metabolism of cobalamin associated B)
- AGAP1 (ArfGAP with GTPase domain, ankyrin repeat and PH domain 1)
- DSCAM (DS cell adhesion molecule)
- HMGB2 (high mobility group box 2)
- KDM3A (lysine demethylase 3A)
- COL6A3 (collagen type VI alpha 3 chain)
- BMPR2 (bone morphogenetic protein receptor type 2)
- HSP90B1 (heat shock protein 90 beta family member 1)
- CALR (calreticulin)
- YWHAZ (tyrosine 3-monooxygenase/tryptophan 5-monooxygenase activation protein zeta)
- IMMP2L (inner mitochondrial membrane peptidase subunit 2)
- RAD21 (RAD21 cohesin complex component)
- ARID4B (AT-rich interaction domain 4B)
- TMEM123 (transmembrane protein 123)
- HDLBP (high density lipoprotein binding protein)
- COL1A1 (collagen type I alpha 1 chain)
- AKAP13 (A-kinase anchoring protein 13)
- VIM (vimentin)
- KPNB1 (karyopherin subunit beta 1)
- PLOD2 (procollagen-lysine,2-oxoglutarate 5-dioxygenase 2)
- BTBD9 (BTB domain containing 9)
- HSPA5 (heat shock protein family A (Hsp70) member 5)
- DST (dystonin)
- ZBTB20 (zinc finger and BTB domain containing 20)
- RPL31 (ribosomal protein L31)
- HSP90AB1 (heat shock protein 90 alpha family class B member 1)
- NDRG1 (N-myc downstream regulated 1)
- RPL7 (ribosomal protein L7)
- NFAT5 (nuclear factor of activated T cells 5)
- EFNA5 (ephrin A5)
- RPLP1 (ribosomal protein lateral stalk subunit P1)
- IGF2BP2 (insulin like growth factor 2 mRNA binding protein 2)
- RPS10 (ribosomal protein S10)
- RBM39 (RNA binding motif protein 39)
- RPL11 (ribosomal protein L11)
- MACF1 (microtubule actin crosslinking factor 1)
- RBM25 (RNA binding motif protein 25)
- RBPJ (recombination signal binding protein for immunoglobulin kappa J region)
- PGK1 (phosphoglycerate kinase 1)

Decreased expression (60):
- TPT1 (tumor protein, translationally-controlled 1)
- GAPDH (glyceraldehyde-3-phosphate dehydrogenase)
- MT2A (metallothionein 2A)
- ROBO2 (roundabout guidance receptor 2)
- RPS19 (ribosomal protein S19)
- HSP90AA1 (heat shock protein 90 alpha family class A member 1)
- PDE4D (phosphodiesterase 4D)
- IGF2 (insulin like growth factor 2)
- HNRNPC (heterogeneous nuclear ribonucleoprotein C)
- CDH13 (cadherin 13)
- RPL37A (ribosomal protein L37a)
- RPS8 (ribosomal protein S8)
- NALF1 (NALCN channel auxiliary factor 1)
- EXT1 (exostosin glycosyltransferase 1)
- NAV2 (neuron navigator 2)
- MED13 (mediator complex subunit 13)
- PTMA (prothymosin alpha)
- RPL35A (ribosomal protein L35a)
- DCBLD2 (discoidin, CUB and LCCL domain containing 2)
- RPL34 (ribosomal protein L34)
- HMGA2 (high mobility group AT-hook 2)
- NKD1 (NKD inhibitor of Wnt signaling pathway 1)
- IGFBP3 (insulin like growth factor binding protein 3)
- SMYD3 (SET and MYND domain containing 3)
- RPL26 (ribosomal protein L26)
- RPL23 (ribosomal protein L23)
- RPS25 (ribosomal protein S25)
- COL5A1 (collagen type V alpha 1 chain)
- VCL (vinculin)
- GBE1 (1,4-alpha-glucan branching enzyme 1)
- CXCL8 (C-X-C motif chemokine ligand 8)
- B2M (beta-2-microglobulin)
- GOLGA4 (golgin A4)
- PSD3 (pleckstrin and Sec7 domain containing 3)
- RPS6 (ribosomal protein S6)
- MCL1 (MCL1 apoptosis regulator, BCL2 family member)
- TRIO (trio Rho guanine nucleotide exchange factor)
- TMSB10 (thymosin beta 10)
- UBE2D3 (ubiquitin conjugating enzyme E2 D3)
- STC1 (stanniocalcin 1)
- PDLIM5 (PDZ and LIM domain 5)
- ERO1A (endoplasmic reticulum oxidoreductase 1 alpha)
- ASPH (aspartate beta-hydroxylase)
- LMO7 (LIM domain 7)
- RPL13A (ribosomal protein L13a)
- FTL (ferritin light chain)
- RPLP2 (ribosomal protein lateral stalk subunit P2)
- SIPA1L3 (signal induced proliferation associated 1 like 3)
- JMJD1C (jumonji domain containing 1C)
- PDE10A (phosphodiesterase 10A)
- LDHA (lactate dehydrogenase A)
- RPS3 (ribosomal protein S3)
- RPS12 (ribosomal protein S12)
- MYO1E (myosin IE)
- PABPC1 (poly(A) binding protein cytoplasmic 1)
- P4HA1 (prolyl 4-hydroxylase subunit alpha 1)
- PRRC2C (proline rich coiled-coil 2C)
- ZNF292 (zinc finger protein 292)
- CD55 (CD55 molecule (Cromer blood group))
- ERBIN (erbb2 interacting protein)
